Organism: Homo sapiens
Source: Enrichr library Table Mining of CRISPR Studies
Set type: hits from tables of published CRISPR screens

Genes (116):
- NOP53 (NOP53 ribosome biogenesis factor)
- GLUL (glutamate-ammonia ligase)
- SMAD7 (SMAD family member 7)
- MIR4632 (microRNA 4632)
- NDUFA11 (NADH:ubiquinone oxidoreductase subunit A11)
- NFATC3 (nuclear factor of activated T cells 3)
- SH3GL3 (SH3 domain containing GRB2 like 3, endophilin A3)
- AOC3 (amine oxidase copper containing 3)
- H2BC6 (H2B clustered histone 6)
- APPL2 (adaptor protein, phosphotyrosine interacting with PH domain and leucine zipper 2)
- SPIDR (scaffold protein involved in DNA repair)
- LDB3 (LIM domain binding 3)
- HNRNPL (heterogeneous nuclear ribonucleoprotein L)
- DNMT1 (DNA methyltransferase 1)
- RPL17P46 (ribosomal protein L17 pseudogene 46)
- DUSP4 (dual specificity phosphatase 4)
- MT1X (metallothionein 1X)
- TMEM140 (transmembrane protein 140)
- FADS1 (fatty acid desaturase 1)
- ANKRD33 (ankyrin repeat domain 33)
- IRF2BPL (interferon regulatory factor 2 binding protein like)
- PLEKHG2 (pleckstrin homology and RhoGEF domain containing G2)
- GNG11 (G protein subunit gamma 11)
- SPATA32 (spermatogenesis associated 32)
- SLIT3 (slit guidance ligand 3)
- MAOA (monoamine oxidase A)
- PRMT8 (protein arginine methyltransferase 8)
- PLAC9 (placenta associated 9)
- RRAS (RAS related)
- COL5A3 (collagen type V alpha 3 chain)
- TNFRSF1B (TNF receptor superfamily member 1B)
- ZBTB7B (zinc finger and BTB domain containing 7B)
- HOOK2 (hook microtubule tethering protein 2)
- MAP1S (microtubule associated protein 1S)
- PLEC (plectin)
- PPP1R18 (protein phosphatase 1 regulatory subunit 18)
- AP3D1 (adaptor related protein complex 3 subunit delta 1)
- ZEB2 (zinc finger E-box binding homeobox 2)
- MIR661 (microRNA 661)
- PDGFC (platelet derived growth factor C)
- MIR4530 (microRNA 4530)
- ZNF22-AS1 (ZNF22 antisense RNA 1)
- CARM1 (coactivator associated arginine methyltransferase 1)
- ARAP1 (ArfGAP with RhoGAP domain, ankyrin repeat and PH domain 1)
- GGT7 (gamma-glutamyltransferase 7)
- SNAPC4 (small nuclear RNA activating complex polypeptide 4)
- RGMB (repulsive guidance molecule BMP co-receptor b)
- COL6A1 (collagen type VI alpha 1 chain)
- SH3RF3 (SH3 domain containing ring finger 3)
- CLEC3B (C-type lectin domain family 3 member B)
- LARP1P1 (LARP1 pseudogene 1)
- TCF7L1 (transcription factor 7 like 1)
- MOCS3 (molybdenum cofactor synthesis 3)
- FUT5 (fucosyltransferase 5)
- STX1A (syntaxin 1A)
- DOT1L (DOT1 like histone lysine methyltransferase)
- ITM2B (integral membrane protein 2B)
- BLVRB (biliverdin reductase B)
- LRRC8D (leucine rich repeat containing 8 VRAC subunit D)
- FADS2 (fatty acid desaturase 2)
- PLAUR (plasminogen activator, urokinase receptor)
- PPL (periplakin)
- S1PR2 (sphingosine-1-phosphate receptor 2)
- MIR5684 (microRNA 5684)
- AMACR (alpha-methylacyl-CoA racemase)
- ATRAID (all-trans retinoic acid induced differentiation factor)
- GGT1 (gamma-glutamyltransferase 1)
- PTCH2 (patched 2)
- THRSP (thyroid hormone responsive)
- ACSS2 (acyl-CoA synthetase short chain family member 2)
- C12orf75 (chromosome 12 open reading frame 75)
- CYREN (cell cycle regulator of NHEJ)
- RPS12P20 (ribosomal protein S12 pseudogene 20)
- FTH1 (ferritin heavy chain 1)
- RDH8 (retinol dehydrogenase 8)
- SCD (stearoyl-CoA desaturase)
- PIM3 (Pim-3 proto-oncogene, serine/threonine kinase)
- PLAAT3 (phospholipase A and acyltransferase 3)
- SPTBN4 (spectrin beta, non-erythrocytic 4)
- ADIPOQ (adiponectin, C1Q and collagen domain containing)
- NIF3L1 (NGG1 interacting factor 3 like 1)
- ACVRL1 (activin A receptor like type 1)
- VMAC (vimentin type intermediate filament associated coiled-coil protein)
- SLC5A6 (solute carrier family 5 member 6)
- HNRNPA3P16 (heterogeneous nuclear ribonucleoprotein A3 pseudogene 16)
- GLYCTK (glycerate kinase)
- AOC2 (amine oxidase copper containing 2)
- KCNIP2 (potassium voltage-gated channel interacting protein 2)
- PLXND1 (plexin D1)
- MIR1470 (microRNA 1470)
- GNG8 (G protein subunit gamma 8)
- ERFE (erythroferrone)
- MLXIPL (MLX interacting protein like)
- RASAL3 (RAS protein activator like 3)
- DPM1 (dolichyl-phosphate mannosyltransferase subunit 1, catalytic)
- ZNF22 (zinc finger protein 22)
- HOXC9 (homeobox C9)
- BTBD19 (BTB domain containing 19)
- CEBPD (CCAAT enhancer binding protein delta)
- KCNB1 (potassium voltage-gated channel subfamily B member 1)
- ZFP36 (ZFP36 zinc finger CCCH-type)
- RN7SL752P (RNA, 7SL, cytoplasmic 752, pseudogene)
- MIR4322 (microRNA 4322)
- LIPE (lipase E, hormone sensitive type)
- EXOSC7 (exosome component 7)
- SCAF1 (SR-related CTD associated factor 1)
- ZNF148 (zinc finger protein 148)
- MIR135A1 (microRNA 135a-1)
- PLIN2 (perilipin 2)
- RNASE11 (ribonuclease A family member 11 (inactive))
- WDR82 (WD repeat domain 82)
- HOXC6 (homeobox C6)
- AGXT2 (alanine--glyoxylate aminotransferase 2)
- NRM (nurim)
- FGL1 (fibrinogen like 1)
- MRO (maestro)

Gene list: Supplemental, PMC6752726 (Tablesupplemental)
Study: PMC6752726
